Organism: Homo sapiens
Source: Enrichr library LINCS L1000 Chem Pert
Set type: genes differentially expressed after treatment with a drug or compound
Resource: https://clue.io/

Up-regulated or higher (81):
- AASS (aminoadipate-semialdehyde synthase)
- ABCA5 (ATP binding cassette subfamily A member 5)
- ABCA6 (ATP binding cassette subfamily A member 6)
- ABCD3 (ATP binding cassette subfamily D member 3)
- ABHD6 (abhydrolase domain containing 6, acylglycerol lipase)
- ABR (ABR activator of RhoGEF and GTPase)
- ACHE (acetylcholinesterase (Yt blood group))
- ADCYAP1 (adenylate cyclase activating polypeptide 1)
- ADH5 (alcohol dehydrogenase 5 (class III), chi polypeptide)
- AKAP8L (A-kinase anchoring protein 8 like)
- AKAP9 (A-kinase anchoring protein 9)
- ANGEL2 (angel homolog 2)
- ARFGAP1 (ARF GTPase activating protein 1)
- ATXN10 (ataxin 10)
- BATF (basic leucine zipper ATF-like transcription factor)
- BIRC2 (baculoviral IAP repeat containing 2)
- BSPRY (B-box and SPRY domain containing)
- BTBD2 (BTB domain containing 2)
- CAPRIN1 (cell cycle associated protein 1)
- CCL2 (C-C motif chemokine ligand 2)
- CDHR1 (cadherin related family member 1)
- CEP68 (centrosomal protein 68)
- CEP76 (centrosomal protein 76)
- CFH (complement factor H)
- CLIP1 (CAP-Gly domain containing linker protein 1)
- CLU (clusterin)
- CMAS (cytidine monophosphate N-acetylneuraminic acid synthetase)
- COPZ2 (coat protein complex I subunit zeta 2)
- DDX31 (DEAD-box helicase 31)
- DICER1 (dicer 1, ribonuclease III)
- DPT (dermatopontin)
- DSG2 (desmoglein 2)
- DTL (denticleless E3 ubiquitin protein ligase adapter)
- EIF1AX (eukaryotic translation initiation factor 1A X-linked)
- ENSA (endosulfine alpha)
- ERLIN1 (ER lipid raft associated 1)
- FOXC2 (forkhead box C2)
- GCLC (glutamate-cysteine ligase catalytic subunit)
- GTF2H3 (general transcription factor IIH subunit 3)
- HNF4G (hepatocyte nuclear factor 4 gamma)
- HOMER2 (homer scaffold protein 2)
- HSP90B1 (heat shock protein 90 beta family member 1)
- HSPH1 (heat shock protein family H (Hsp110) member 1)
- IDH3A (isocitrate dehydrogenase (NAD(+)) 3 catalytic subunit alpha)
- IGHM (immunoglobulin heavy constant mu)
- IPPK (inositol-pentakisphosphate 2-kinase)
- ITGA4 (integrin subunit alpha 4)
- KIRREL1 (kirre like nephrin family adhesion molecule 1)
- KLHL27 (kelch like family member 27)
- KNL1 (kinetochore scaffold 1)
- LDHC (lactate dehydrogenase C)
- LOXL1 (lysyl oxidase like 1)
- MAP7 (microtubule associated protein 7)
- MELK (maternal embryonic leucine zipper kinase)
- MIA2 (MIA SH3 domain ER export factor 2)
- MLEC (malectin)
- MPP3 (MAGUK p55 scaffold protein 3)
- MPZL1 (myelin protein zero like 1)
- NPHP4 (nephrocystin 4)
- NR0B2 (nuclear receptor subfamily 0 group B member 2)
- NR3C1 (nuclear receptor subfamily 3 group C member 1)
- NREP (neuronal regeneration related protein)
- NUDT9 (nudix hydrolase 9)
- P2RY14 (purinergic receptor P2Y14)
- P2RY2 (purinergic receptor P2Y2)
- PHGDH (phosphoglycerate dehydrogenase)
- PKP3 (plakophilin 3)
- PLA2G2E (phospholipase A2 group IIE)
- PLCE1 (phospholipase C epsilon 1)
- PPM1H (protein phosphatase, Mg2+/Mn2+ dependent 1H)
- PRKAA2 (protein kinase AMP-activated catalytic subunit alpha 2)
- PTK2B (protein tyrosine kinase 2 beta)
- RBCK1 (RANBP2-type and C3HC4-type zinc finger containing 1)
- REG1CP (regenerating family member 1 gamma, pseudogene)
- SYNRG (synergin gamma)
- SYTL2 (synaptotagmin like 2)
- TBC1D1 (TBC1 domain family member 1)
- TCP10L (t-complex 10 like)
- TRIM13 (tripartite motif containing 13)
- ZKSCAN4 (zinc finger with KRAB and SCAN domains 4)
- ZNF586 (zinc finger protein 586)

Down-regulated or lower (120):
KLHL22 ASF1B INPP1 HBB BHLHE40 CLEC1B OPLAH ATF7IP CLIC4 ACAT1 CHD3 CALCOCO1 DYNLL1 ASMT GATA3 HAND2 SESN1 CA4 ELK1 UBE2J1 SIRAL2 CSNK2A1 DENND5B EGFR SGCB
TNFRSF4 PCM1 CPNE6 LAMB4 ANXA11 SLC26A1 ARHGAP35 ZNF83 GFRA2 CHMP6 SIKE1 EXOC6B CHEK2 FKBP4 HDAC6 DDX18 RAI14 GPAA1 PDS5B GNG12 SEC61A2 ALDH1B1 CHAT ARHGAP33 ATP2B2
DPP6 CHTOP TMT1A ALDH9A1 ANKH ADRA1A DSP SMNDC1 CCT8 SNTB2 CLEC2B NRF1 GATA2 COL18A1 CD4 ARID5B QTGAL GNA12 BUD31 FAM117A CRYZL1 GNRHR HGSNAT DOC2B ICAM3
TMEM97 PUDP CASP6 ALDOA HERC6 BCLAF1 FLOT1 ARRB2 AMBN ZNF821 TGM1 ZNF451 FAM234B FBN1 ADAMTS2 CCN2 GALR3 GNA11 CD24 DHRS2 CLN5 LOC100499177 ATXN7L1 PTK2 NALF2
PLPP1 ALX4 TRIB1 NRCAM ATXN10 HS3ST1 ETV6 HSD17B12 AK2 CACNB1 PLAAT1 ARL6IP4 CCPG1 ASAP3 AQP1 SOX11 XBP1 HCG4 NPEPL1 BNIP3L

Gene set: CPC006 U937 6H-BRD-K56411643-10.0
